Organism: Homo sapiens
Source: Harmonizome dataset LINCS L1000 CMAP CRISPR Knockout Consensus Signatures
Set type: gene perturbation
Association: gene-gene associations by differential expression of gene A following perturbation of gene B
Measurement: gene expression by L1000 assay

Increased expression (248):
PTK2, S100A9, RAD23B, CXCL9, CA2, SERPINF1, STEAP1, GNG10, S100A8, SPTSSA, MAD2L1, DNAJA3, NHS, MNDA, NPM3, CCL19, RACGAP1, SAR1B, HOPX, LTF, TPSAB1, MMP9, CRIP2, GZMK, LUM,
RPA3, CCNB1IP1, ITGB3BP, NPY, GZMA, COPS4, NUSAP1, GGH, PDCD10, ARHGEF12, PLS3, TNC, TMEM165, SEC23A, TSPAN13, LAMP2, CKS2, PCLAF, CXCL10, TMEM14B, FASN, PRC1, CD2, DCK, ARPP19,
SCD, COMMD8, ARG1, PSMD10, PRKAR2B, IDO1, RNASE1, PLOD2, LPAR1, NMU, GJA1, CHMP6, RSL24D1, RPS5, NDUFB6, CENPU, CD99, CST7, MXRA8, CCNA2, SELENOF, CHKB, CAPZA2, MSMO1, HSD11B1,
EAPP, PSIP1, MCM6, GTF2A2, CDK1, TPM4, ATF1, CETN2, LST1, PPP3CB, ENPP2, TBC1D9, FBLN1, TMEM126B, CTSH, IDH2, PTTG1, PLEKHF2, FBXO3, PPA2, IDI1, SH3BGRL, ELOVL5, METTL5, CHMP5,
LRBA, RBM3, SC5D, SRP9, RMI1, EFEMP1, CAV2, COXFA4, COMP, POLB, CPVL, AMD1, TSPAN6, RNF130, UBL3, NPY1R, MDFIC, FAM8A1, RCN2, VAMP7, NEK2, AZGP1, JCHAIN, POLE2, CST3,
CD48, CDKN3, PRDX4, GZMB, GNAO1, HLTF, FAM3C, CDCA4, LYPLA1, TCEAL9, MRPL13, RWDD1, CHN2, ASPH, MMP11, YME1L1, CKAP2, SYNGR3, CSTA, SKIC8, ISCA1, C1D, CAPG, PEX3, VBP1,
RLIG1, GADD45G, LRRC15, PBK, NINJ2, C1QTNF3, ANP32E, HDAC2, FST, ALG6, CST6, CKS1B, TM7SF2, STK17A, LYZ, GLO1, H1-0, SUB1, PSMA2, TMX1, RPS4Y1, HHEX, MS4A6A, RNH1, SLBP,
CYB5A, CLEC4A, WASF1, OSBPL8, MTERF3, SEPTIN10, GBP1, H2AX, PLN, HIGD1A, ERGIC2, PLGRKT, NCKAP1, FCER1A, NDUFA5, ASNS, BMI1, TMPO, CYB5R4, AURKA, GPN3, CBX3, TMEM38B, SGMS1, ASF1A,
KIF20A, HBD, TMED7, NKG7, GLUL, LRRC40, CRYZ, PLIN1, CXCL11, DSE, COL6A2, CRYL1, MXRA7, SLC38A2, PRF1, CDK2AP1, IL2RB, STRN3, ASPN, CLIC4, EPHB2, EEF1E1, ADAM9, GCA, KRT10,
PPP2R3C, ORC4, GET1, CNN3, RNF167, TXNDC9, G0S2, MED21, CLEC7A, APIP, NRGN, LIMA1, FCGR2B, SIAH2, APOBEC3G, NUP54, SH3BP4, PLA2G2A, CDC37L1, CALD1, FUCA1, TOX3, AKAP11

Decreased expression (248):
GLOD4, MAGEA3, CHGB, MGLL, MT1X, PRKCA, AQP3, TFPI2, DHRS2, MAGEA12, LGALS3BP, KCNJ16, CNOT4, IFI27, INAVA, PITX3, CCN2, MVP, CTSZ, GNAS, PUF60, PBX3, OXTR, TENT5A, PAPSS2,
MT1F, MX1, SFRP1, CDKN1A, USP7, HSPA1A, VNN1, TNNC1, WIF1, TAC1, HMOX1, IKBKE, NTRK2, PODXL, DLK1, TFF1, FNDC3B, CRABP1, NFATC3, MPPED2, MX2, LRRN3, EDN3, SCGB2A2, GPM6B,
MT1H, DKK1, NFKBIA, HOMER1, TUBB2B, MSLN, TGFBR3, RFTN1, MT1HL1, RAB11FIP1, PELI1, PEG10, ABLIM1, MATN2, GOLGA8H, CYP4B1, BMP2, POLG2, PRAME, MAL, MT1E, PABPC4, SYNM, XIC, MED1,
SEMA5A, MAGEA1, SCGB2A1, GOLGA8A, ANXA1, PTHLH, MAOB, PSMB8, ITGA3, RELB, NRCAM, PEG3, FTSJ3, ADGRL2, CES1, RABEP2, SMAD3, IFIT1, CLIC5, NPTX2, TRAF3IP2, RBM34, PCSK1, TP53I3, NAP1L2,
MT1G, CTSE, TNFAIP3, MGP, ITPKB, PARP12, IGF1R, CASP10, RRBP1, PLCE1, STK10, BRD2, MAGEA4, SOBP, SGCG, SNX11, NFASC, RASA4, OAS2, DZIP1, SNAP25, MAST4, SERPINA5, FXYD5, IGF2BP2,
S100A11, GSTA1, PRSS21, NOLC1, EIF6, DUSP4, TNIP1, ERAP2, PNMA2, FAM107A, TKTL1, CUX1, CTSA, CHST11, XPNPEP1, WWP2, PTPRN2, LAMC2, CALB1, RRAGD, AKAP12, SOX4, DENND1B, CDK5RAP3, ROBO1,
CACNA1D, EGR1, HOXC6, KARS1, ALDOB, SPATA20, SCGB1A1, FBLN5, PDZD2, FOLR1, GPC5, ABCG2, FBP1, AKR1B10, BMP7, ERBB4, HBEGF, KRT7, GAREM1, SP100, CYBA, HERC6, CYP27B1, ARL14, CLDN10,
FZD10, PAM, DYNC1LI2, PLCB4, EMX2, AOC1, NOP56, INSR, WT1, BRINP3, MMP7, BHLHE41, LCP1, APOL2, LINC00623, CDH17, FMO1, KLF5, TFPT, DCX, SCG5, NCOA3, MMP19, TRPS1, NEFM,
BEX1, STX4, SP110, SIK1, CD96, NID1, ASXL2, ISG15, CD1B, CXCL5, HSPB8, AKR1C3, MINK1, ANKRD1, OPHN1, MIA, NEDD9, TIMP4, THSD7A, GABRP, CARMIL1, ASS1, NDRG4, SNF8, DACH1,
CYP24A1, NES, NDUFS6, GUCY2C, POLR3E, TNFRSF21, PSMD11, CPT1A, AKAP1, FCGBP, TFF2, KRT14, CAPN6, FLII, RRAD, WDR6, STC1, PLLP, SQSTM1, PKNOX2, JUN, BCL3, DDB2

Gene set: SLC24A4
solute carrier family 24 (sodium/potassium/calcium exchanger), member 4. This gene encodes a member of the potassium-dependent sodium/calcium exchanger protein family. Alternative splicing results in multiple transcript variants.[provided by RefSeq, Jul 2010] (NCBI Entrez Gene Database, 123041)
Link: https://ncbi.nlm.nih.gov/gene/123041
